SNX17
Homo sapiens, CM4AI KOLF21J CRISPRi Gene Perturbation Atlas, Harmonizome

Up-regulated genes (252):
ABCA4, ACKR5, ACOT1, ACSF3, ACVR2B, ALAS1, ALAS2, ALDH1B1, ALDH3B1, ALDH3B2, ALG10, ANXA8, APOBEC1, ARHGEF10L, ARHGEF38, ARL10, ARL13A, ASB4, BBIP1, BCO1, BRDT, BSN, BSX, BTC, BTN1A1,
C11orf16, C13orf46, C15orf62, C19orf18, C20orf202, C22orf31, CBX8, CCDC154, CCDC163, CCDC9B, CCL27, CD80, CDH18, CDHR5, CHMP2B, CLDN22, CLEC19A, CLXN, CREB3L3, CRYBG1, CSNK2A2IP, CYB561D2, CYP26C1, CYP2E1, CYP3A4,
DAXX, DCAF12L2, DCAF4L1, DCPS, DDX50, DIAPH2, DNAAF6, DPYSL2, DRD3, DSC1, DYNC1LI1, ECE2, EIF2AK1, EOMES, ERMN, ERO1B, ERVW-1, ESS2, EVI2A, EYA1, FAAP24, FAM153A, FAM185A, FAM240C, FAM3C,
FAM43B, FGF7, FNDC7, FOXA1, FOXE3, FOXG1, FRMPD1, FUT5, GABRA6, GAS2L2, GDA, GDNF, GGT5, GGTLC1, GH2, GJA10, GJD3, GLYATL1B, GMFG, GNG13, GOLGA8J, GOLGA8K, GPD1, GPR149, GPR6,
GPR75, GTF2A2, HCRT, HHATL, HLA-DQA1, HMGB4, HMGCS2, HUS1B, IFI16, IGSF22, IL17B, IL4, IL5, IL7, INSRR, ISOC1, KCNA7, KCNE4, KCNH8, KCNN4, KCNQ4, KLK11, KLK2, KMT2A, LAD1,
LAPTM4B, LCNL1, LGALS4, LGI1, LHX2, LINGO1, LKAAEAR1, LOC124905976, LOC128125816, LRRN1, MAGEC3, MBOAT4, MBTD1, MC4R, MEIKIN, MGAT1, MMP12, MS4A14, MUC17, MYD88, MYL3, MYO1G, NECTIN4, NME3, NNMT,
NR1D2, NUDT9, NUTM2B, NYX, OAS3, OR2AT4, OSBPL10, OTP, OXT, PADI4, PASD1, PAX7, PCBP2, PCDHA11, PCDHA8, PCDHB12, PCDHGA4, PCDHGB1, PCSK5, PDK3, PDPK1, PDZRN4, PGAM4, PGBDF, PIWIL3,
PLA2G2C, PLPP4, PLPPR2, PLVAP, PNMA5, POSTN, PPP1R14D, PRDM6, PRH2, PRSS33, PSMA8, PVRIG, QRFP, RAB3B, RASA4B, RBM7, REXO2, RGPD4, RLN3, RP1, RPAP1, RPL37, RPS14, SEC14L3, SERPINB4,
SH3GLB2, SHC4, SLC12A5, SLC8A3, SLC9C2, SLCO2B1, SMIM17, SNAI2, SPDYE2B, SPDYE6, SPI1, SPMIP3, STYXL2, SYCP1, TAOK1, TAS2R60, TBC1D3B, TBX20, TBXT, TEKT5, TENT5D, TFR2, THRSP, TM4SF1, TMEM107,
TMEM168, TMEM176A, TMEM41B, TMEM45B, TMPPE, TMSB4X, TNFRSF19, TNFRSF25, TNFSF15, TNFSF9, TREML1, TTC9B, TTLL2, TUBB1, TXNDC8, TYW5, UBALD2, UBN2, UPK3BL2, USP19, UTP11, UTS2B, VCX3B, WDFY4, WNT7B,
ZAR1, ZC3H11B
